Organism: Mus musculus
Source: Enrichr library Drug Perturbations from GEO
Set type: genes differentially expressed after treatment with a drug or compound
Resource: http://www.ncbi.nlm.nih.gov/geo/

Up-regulated or higher (154):
Pdyn, H2-Eb1, Atp6v0a1, Serpinb6b, Wipf3, mt-Nd6, Zswim4, Adcyap1, Slc6a13, Cyp46a1, Cers1, Fam216b, Rxrg, Lbhd2, Ecel1, Pramel39-ps, Serpina3n, Ehd1, Spata2l, Chpf, Cox4i2, H2ac7, Lmtk3, Tubb2a, Hes5,
Htr5b, Josd2, Insyn1, Adora2a, Junb, Npas4, C1ql2, Sostdc1, Dlk1, St8sia2, Penk, Camk1g, Gpr6, Ghdc, 4930407I10Rik, Tbx1, N4bp3, Apc2, HIST1H2AP, Aebp1, Spty2d1, Stk32c, Syndig1l, Ttr, Carm1,
Ip6k2, Pcsk9, Col4a2, Ntrk1, Inha, Prl, Lgals3bp, Lrrc10b, Gmppb, Fam193b, Ifi27l2a, Slc32a1, Tmem158, 9430014F16Rik, Hrh3, Ret, Gpr68, Birc3, Gpr153, Pip5k1b, Isoc2b, Ddn, Dusp7, Isyna1, Atn1,
Prkar1b-rs, Spink8, Gbx2, 4933411G06Rik, Prkcd, Epn1, Lcn2, Fbxl16, Avp, Ccin, Unc5a, Clic6, Egr4, Drd2, Ecrg4, Cartpt, Vgf, Fosb, Pcp4, Dgat2, Rgs16, Tsr3, Tshb, Slc6a12, Slc38a5,
Mpped1, Ppp1r1b, Gpx3, Ptpn5, Ifitm3, Six3, Slc26a4, Smpdl3b, Scaf1, Pramel4, Foxa1, Folr1, Ncdn, Kl, Orly, Map3k7cl, Plin4, Foxc1, Msx1, Rgs8, Thop1, Spon1, Rtl8b, Tbc1d22b, Isl1,
Lypd1, mt-Nd5, Ffar3, Parvg, Trh, Frmd7, C2, Ptgis, Rnf138rt1, Kcne2, Th, Prr7, Ido1, Dok3, Slc25a25, Wfs1, Tubb4a, Tac2, Fkbp8, Chst12, Prkcg, Gh, Ciart, Ap2a1, Pycr2,
Or6c68, Bst2, Xlr4a, Cog1

Down-regulated or lower (446):
Wnt10a, Efnb2, Slc30a3, Snx1, Ipcef1, Pdap1, Bdp1, H1f0, Sugt1, Pik3r4, Lrrn2, Rwdd4a, Stfa1, Hsp90aa1, Hadhb, Magohb, Rsu1, Cycs, Ttbk2, Akap8, Ndufb9, Slc12a5, Necab1, Nae1, Slc16a6,
Atp6v1a, Actr6, Pcdhb16, Sec11c, 9630021D06RIK, Mapre3, Tuba3b, Ltf, Nono, Cfap418, Kifbp, Ddx6, Pgam1, Psmd12, D930007N19Rik, Rian, Ndufaf5, Psca, Herc3, Myh14, Dmxl2, Gkap1, Isca1, Npat, Taf9,
Gm2897, Ube2n, Kcnq1ot1, 9130024F11Rik, Nkiras1, Cyfip2, Tmem125, Klhl13, Mxi1, Gramd4, Idh2, Tox3, Ccn2, Dazap2, Vxn, Ntn5, Acer2, Rspo2, Aldh6a1, 2900060B14Rik, Txnrd1, Ccng2, Ube2i, Omp, Krtdap,
Olfm3, Dld, Klhl2, Tmem106b, Foxg1, Atrnl1, Pin4, Vps26b, Ndufa5, Vip, Smarca5, Pole4, Noct, Cav1, Tppp, Slirp, Ctss, Pcmtd2, Pcdhb17, Eeig2, Gm5069, Tbc1d19, Txn1, Rn18s, Crybg3,
Or8b43, Sparcl1, Id2, Rgs5, Mef2c, Ccn4, Ptprd, Polr2g, Ndfip2, Abcd3, Tmem178, Eif4b, Arhgap15, Ggact, Hectd1, Kpnb1, Hprt1, Jag1, Plekha3, mt-Co2, Pgrmc1, Tm4sf20, Hkdc1, Csnk2a1, Fstl5,
Fign, Hmgn2, Arcn1, Ywhae, Myl4, Neurod2, Tnr, Meis2, Aldh3a1, Gnl2, Epm2aip1, Gm16223, S100b, Unc5b, Cct5, Rasal2, Rasgef1a, S100a5, Bhlhe22, Stx1a, Selenok, Glul, Rbp4, Lce3f, Rptn,
Kctd3, Srgn, Morf4l1b, Cdc123, Pde1a, Zkscan3, Rassf8, Zbed4, Nfu1, Eif4e, Chmp5, Ythdc2, Lin7c, Cnfn, Eif2s3y, Nrn1, Ddx3x, Zfp948, Slc23a2, Slc6a3, Acvr1c, Cga, Huwe1, Bcas2, Prmt8,
Laptm4b, Rack1, Kctd12, Erbin, Nol7, Jam3, Ttc9, Tmem184c, Frzb, Syt17, Emc7, Flg, Opalin, Rras2, Plac8, Nlgn1, Sfr1, Rbm24, Smim13, Sparc, Polr1f, Calm4, Hsf2, Hnrnpa2b1, Rpl22l1,
Samd8, Higd1a, Ppp1cc, Nudcd2, Pmpcb, Mro, H2-Aa, Cox7b, Eno1b, Tuba1a, Sdhd, 0610009L18Rik, Calml3, Akap9, Nsg1, Ywhaz, Prpsap2, Tex2, Wdr73, Rspry1, Oprk1, Gpd2, Atp5f1a, Mt2, Pcmt1,
Ist1, Fos, Oip5os1, Rnf20, Bicdl2, Ndufb5, Phf12, Ppm1k, Sptssa, Hsd11b1, Ghitm, Medag, Psmd6, Cox7a2, Gatm, Tmed9, Nr4a2, Eif3c, Emp1, Adam9, Kpna3, Slc17a6, Otop2, Coq2, Zfand6,
Hbb-bs, Ndrg4, Map1a, Pde10a, Defb14, Vps4b, Zfp687, Retreg2, Lpgat1, Slc17a1, Tzmp1, Defb4, 0710001D07Rik, Neat1, Calm2, Hnrnpll, Cript, Mpeg1, Stmn1, mt-Nd4l, Nr1d2, Ddt, Zfp326, Gcc2, Ptprb,
Trim59, H3f5, mt-Nd1, Vhl, Fig4, Rassf3, Ube2j1, Eid1, 2300009A05Rik, Nwd2os, Sgk1, Rprm, Ttc33, Slc7a14, Nos1ap, Top2b, Gpm6b, Ptpra, Tsc1, Idi1, Dzank1, Abce1, Sprr2d, Scn1a, Tspyl4,
Rida, Txndc12, R3hdm2, Ddi2, Pla2g7, Zfp607a, Psmb9, Sec14l2, Klf6, Maf, Adamts4, Tjp1, Dusp1, Rgma, Hspe1, Zfp280c, Kcna4, 2300002M23Rik, Skil, Cabp7, Krt17, Trrap, Tbr1, Map1lc3b, Nptx1,
Map2k1, Cox6c, Psd3, Trim37, Acadsb, Taf13, St13, Pls3, Septin7, Stkld1, Jcad, Pmch, Zic1, Tdg-ps2, S100a9, Fam13a, Zfp445, D430041D05Rik, Sp4, Frmd4b, Chsy1, Cacybp, Tm7sf3, Dynlt3, Mtmr12,
Ube2ql1, Pcna, Dek, Krt23, Cryzl1, Me1, Bcap31, Cck, Ndufs4, B4galt4, Crct1, Ctnnd2, Smu1, Sprr1a, Plxnc1, Wbp4, Tomm70a, Nap1l5, Dnajb9, Arnt2, Krt14, Nampt, Trmt6, Il2rg, Cetn2,
Mccc1, Dio2, mt-Atp6, 4732423E21Rik, Il22ra1, Skp1, Paip2, Cdhr1, Cct7, Tmem203, Prps2, Igfn1, Rer1, Depp1, Tuba8, Sarnp, Micu3, Prr5l, Lpar1, Slc39a10, Vbp1, Atp5mk, Trim54, Atp5f1e, Vapa,
Srp72, Fh1, Otud6b, Nap1l3, Lyset, Epop, Krt13, Rps3a1, Tbc1d20, Evl, Pom121, Syt13, Selenop, Ptprt, Hcrt, Cpne9, Ly6g6c, Arfgef2, Slc5a7, Setx, S100a10, Slc17a7, C1galt1c1, Zfp937, Phf20,
Gpr88, Npc2, Grap, Alcam, Crbn, Chic1, Slpi, Sos2, A130001G05Rik, Rasl11b, Ddx50, Psmd14, Tmed10-ps, Or5t16, Tet1, Ndufb4, Cbln1, Ptges3, Mat2a, Pwp1, Gopc

Gene set: heroin 5462328 mouse GSE30305 sample 2666
Study: GSE30305
